# Cell-essential genes and growth restrictive genes in NCI-H1975

Organism: Homo sapiens
Source: BioGRID ORCS
Library: Bassik Human CRISPR Knockout Library (CRISPRn, knockout, Cas9)
Format: Pool, positive and negative selection
Genes scored: 19996
Analysis: Phenotype scores based on log2 fold enrichments
Hit criterion: Score.1 (T-score) < -2.5 OR Score.1 (T-score) > 3.0
Study: Han K (2020), PMID 32238925

KO of genes with a positive T-score results in increased proliferation, suggesting the gene normally acts in a growth restrictive manner. KO of genes with a negative score results in decreased proliferation, suggesting the gene normally acts in a cell-essential manner

Hits (2965):
AC011997.1, AC073333.1, AC004017.1, AL031663.1, BIRC5, AC005082.1, MYC, AC090673.2, LINC00999, CH17-132F21.1, FKSG49, AC009977.1, YARS1, CPSF3, SNU13, AC026407.1, RP11-487E13.1, MRPS6, RPS3A, AL590867.1, AC073657.1, CTD-2545M3.6, AP001024.2, AC002451.1, AC026369.1,
CTD-2545G14.7, COPS2, AC009060.1, MRPL39, NDUFA1, RP11-1102P16.1, RP11-585F1.10, SMC2, CCT4, RPS19, RPL7, PPAN, RPS29, ENO1, SOD1, RPL21, TAF2, SMU1, RPL32, FNTB, AL353608.1, MARS1, LSM2, NDUFS7, METTL16,
REXO1L10P, DOHH, ATP5F1B, DDX10, GAPDH, ADSL, NIP7, VPS25, FKSG62, CCT5, METAP1, DNM1L, POLR2L, AL365202.1, OSGEP, SNRPD2, PRPF38B, SNRPD1, ZPR1, NGDN, PTPN11, AC004076.7, AC002472.1, PSMA1, DTYMK,
UBTF, CDC37, AC007216.2, UROS, ADSS2, DHFR, ACTB, ACTR2, NHLRC2, ZNHIT2, PGM3, LIAS, AC004824.2, RP11-127H5.1, FOXA2, MOCS3, WDR82, WDR77, RUVBL1, DKC1, HMBS, CENPQ, MIB1, RPS4X, NUDC,
WDR1, EIF2B1, NUP214, PPP1R12A, NAPA, HIGD2A, RAD51, MRPL13, MRPS25, CPSF4, GTPBP4, MCM3, POLR1B, TONSL, POLR1E, RPLP1, F8A1, PPP4C, ATP6V1D, NUF2, CTCF, RPL11, PARS2, WDR75, ATP6V0C,
NDUFV1, ALG12, FTSJ3, RPS23, DNLZ, UBA1, CCND1, OR4F17, ILF3, ATP6V1A, TANGO6, USP7, CTD-2410N18.5, CYCS, CSE1L, SNRNP40, YBEY, RPP30, RPL7L1, RFC3, COA7, NBPF14, HIRA, ESPL1, TSFM,
HSPE1, SNRPE, CPSF1, THAP12, SLC7A5, CSNK1A1, AP000304.12, PRPF19, SCO1, GTPBP6, METTL1, DHDDS, PGGT1B, CCT7, CHMP6, TSEN54, AASDHPPT, NCAPG2, PGAM1, COX7C, ERH, RPL17, RPTOR, RCL1, LSM7,
REXO1L1P, RFC5, NAA10, MECR, PHF5A, VPS13A, TRMT10C, DDX51, GMPPB, USE1, AL162389.1, NSUN4, CAD, MYH9, MFN2, ELP2, HSPA13, AHCY, ILK, MRPS27, CIAO2B, COX11, RPL35A, NPIPA8, RPL8,
CDIPT, SUPV3L1, RPS8, RPS18, PES1, SCD, IDH3A, DCAF1, MVD, NDUFB4, HSD17B12, PHB2, NOL10, ALG14, IARS1, GPN2, LILRB1-AS1, HSD17B10, TPI1, TARS2, MRTO4, DCTN5, ITPK1, SLC25A26, LINC01549,
UBE2L3, TUBG1, RPL18, EXOSC2, CFAP298, CENPM, PAICS, RPL35, ANAPC11, SEH1L, MCM5, RSL24D1, ENY2, MAGOH, CHP1, TTK, TRAPPC3, SCO2, DDX56, H3C15, AC008686.1, TMEM258, FBL, CTU1, ROMO1,
RPS28, TOP3A, INTS3, PCNA, NUCLEOLIN, LSM6, HSPA14, AC008132.1, YKT6, TOPBP1, RAC1, RSL1D1, RPS26, WARS2, LTO1, NDUFS5, ATP6V1G1, FADD, RRM2, RBM14, COG3, ELP5, XRCC5, FECH, THG1L,
ZWINT, E2F1, EEF2, GTF2H4, AIRIM, DNAJC11, RUVBL2, AL445665.1, USO1, C9orf78, NDUFC2, ARPC3, CCT8, AARS1, HMGN2, POLR2A, PSTK, CDK4, MRPL10, NDUFA2, NKX2-1, RCOR1, ACACA, NCKAP1, KDSR,
RTEL1, INTS11, DPH1, ARMC7, EMC1, PRMT1, EIF3I, AIP, TUBD1, DHODH, DMAC2, AMD1, RCC1, FEN1, CHAF1B, OXSM, NME6, SEPSECS, RPS27A, TOP2A, PRIM2, RP11-944C7.1, RACK1, WDR74, PNPT1,
NEDD8, DCTN3, MRPL57, NOP56, SKP1, EIPR1, MRPL45, ATP5MJ, NDUFB10, QRSL1, MRPL18, MRPL2, MRPL43, MVK, SRSF3, PITRM1, MCM7, UBA52, FAM133B, MLST8, ALG2, EIF4G1, PWP2, TAF1C, TARDBP,
GSPT1, GTF2A2, MAD2L2, TMX2, WDR83, GART, NDUFA9, TOMM70, URB1, TAMM41, NECTIN4-AS1, ETF1, ELP3, RPP21, HNRNPK, USP8, HSCB, ATIC, GALE, SUPT16H, AC092291.2, ATP2A2, PGD, DENR, CARM1,
PSMC6, CDCA8, CSTF3, MCM6, TAF5, VHL, IMP4, EWSR1, SNRPB2, AL162431.1, RP11-849F2.7, PPP1R10, MRPL27, CDC5L, POLE, EXOSC8, TERF2, AC102948.2, UQCRC1, COQ7, CDK1, UBE2H, KANSL3, MARS2, GEMIN5,
RPS19BP1, MICOS10, NCAPD2, EIF1AD, SSBP1, TKT, COPS4, WDR18, RP11-322L20.1, ALDOA, PDPK1, SF3B3, DDX5, GET1, MRE11, HEMK2, DDX39B, HDAC3, TLN1, TUFM, RPIA, ATP5F1D, EGFR, SDHB, UBE2C,
TIMM10, GFM2, TEN1, GABARAP, GOLGA8S, MTOR, ATG4B, HYPK, DPH6, PGP, TRIM25, NDUFAF3, MRPL11, NDUFB9, NDUFS8, KNTC1, WDR43, NEDD1, SNAPC5, FASN, POLR3F, CINP, DDX49, AP2M1, ELF3,
NUBP1, PSMB5, RAB10, LSM3, PSMA2, CDK10, MRPS11, MOB4, BUB1B, PPP1CB, NOC2L, RP11-1407O15.2, H2AZ1, SPTLC2, RPA1, LEMD2, NSMCE3, FRG1BP, PHB1, RAD9A, RPE, TNS3, UBA2, COX15, GTF2B,
PSMA3, RPS7, BRD8, YPEL5, AL136115.1, NARS1, RPA3, PPOX, HTATSF1, VPS28, DBR1, PTPMT1, POTEG, NAA25, CTD-2117L12.1, AC139426.2, DPH2, PPP2R1A, FDX1, NOP58, MRPL14, SRRD, TWNK, AKT1, GPN3,
SNRPF, EIF2B4, DNAJC8, PELP1, SRSF2, BIRC6, CAPZB, DHPS, THOC5, CENPO, LIPT2, RPS3, CSNK2A1, RPL22, TSG101, NUDT21, UTP18, TOE1, ARCN1, CLTC, SLC7A1, CTC1, IPO5, SNUPN, MTRF1L,
NAA50, FLII, GCSH, POLR2H, RRM1, CAB39, MRPL36, RPN2, HECTD1, NARS2, CRKL, TEDC1, PI4KA, PYROXD1, PRPF38A, GFM1, PRKDC, PSMA7, NSMCE4A, DPM1, KPNB1, RPP38, THAP1, H2AC20, RNASEH2A,
SEPHS1, XPO5, SYS1, PSMG3, NOA1, WDR73, CKAP5, RPLP2, RP11-399J13.3, NDUFB7, NUMA1, PSMD13, SARS2, ATP6V1B2, BUB3, AC104472.1, DMAP1, NDUFC1, SDHA, TFRC, SBDS, WDR33, LARS1, SKIC8, NDUFB11,
ABCE1, UBE2I, PPA2, TRAF3, UXT, GMPS, KRR1, METTL17, CDK6, PIK3CA, BRD2, CCNB1, PPRC1, METTL14, GRK2, ACLY, ARL1, Z97053.1, CDK7, TOMM40, EEF1A1, RPL10A, BRF2, DDX28, VARS1,
TRAIP, UTP6, RBFA, DPAGT1, ACAD9, PRPF3, ALG1, MAK16, ATP5PO, FAU, RBBP7, SRSF1, SREBF1, RRP1, EIF1, PPCDC, GOLGA6L1, ATP6V0B, PKM, NRDC, RP11-467N20.5, SEC61B, TFB1M, TRNAU1AP, TSR1,
MRPL4, WDR55, PSMB3, NAPG, COX5B, GNB2, RPS27, GTPBP10, COMTD1, XRCC6, COPS6, TUBE1, TRAPPC1, SMC4, POLR3A, TRAPPC8, KDM1A, MIS18BP1, TUT7, ZNG1F, SRPRA, SARS1, DHX37, CIAO3, PGK1,
EXOSC9, NUP153, AL138847.1, CSNK2B, RPLP0, THOC1, GLMN, THAP11, INO80B, ELOC, POLR1G, DDX55, PAXBP1, DNAAF10, NDUFA10, TYMS, CCT2, ANKRD17, RFC4, BCLAF1, TRNT1, MRPS10, KRI1, DDA1, NUBPL,
MTCH2, AL627171.2, ERBB3, SRM, NOP10, UTP15, PSMD11, SLC25A19, SF3B6, ELAVL1, DSCC1, BYSL, IL6ST, PPP6C, RPL18A, SCFD1, RMI1, MAD2L1, ZNHIT3, GTF3C5, WDR4, NOB1, NOC4L, ATPAF2, NCOA4,
TRUB2, CCNQ, DUX4L7, ARPC4-TTLL3, CREB1, PPP1CA, XRCC3, SLC4A7, COPS5, LINC02912, BAP1, CARS2, NUP85, BARD1, RPL30, UROD, VPS13D, INO80, KM-PA-2, DCPS, COX6B1, TRIM73, TRA2B, UFSP2, RBM48,
DPH3, RPL3, ELP6, MRPL24, AC114546.1, RIC8A, MIR3654, CCNH, HCCS, XPO1, SRRM1, SAMM50, SPCS3, EXOSC6, RMP64, COX7B, RAD51D, TPT1, ZNF511, TCP1, PAK1IP1, LIMS4, SAE1, IMP3, RNASEH1,
TBCE, PLK4, COPS8, PPIL1, UBA5, RPL34, TCOF1, DUX4L5, MPI, USP5, PARG, SNF8, WDR70, FARSA, HDLBP, MRPS30, COX10, CTPS1, PFAS, TUBGCP4, MRPL35, LIPT1, ALG9, RP11-894J14.5, POC1A,
AURKAIP1, TBCD, NELFA, TXNL4A, UTP20, FDX2, CNOT4, TBL3, NUDT4, VPS29, INTS9, PCID2, CFAP20, ATF4, NSF, FAM120A, IBA57, CENPE, PPAT, ATL2, CEP97, PTPA, ALAD, OSBP, PRDM10,
AC010877.1, MRPS12, API5, MTA2, HARS2, ZBTB10, BOD1L1, AP003041.2, NDUFA8, PSMA5, RNF4, TTC4, DPH5, FASTKD5, STT3A, ZBTB17, RPL23, TPRKB, RFK, MTFMT, DYNC1H1, UMPS, GGPS1, SPTLC1, NCAPH,
WDR12, DIS3L2, RP11-468E2.4, ORC4, PPA1, ATG9A, AL050302.1, FURIN, SF3A2, TTC27, RAD1, SNRNP27, ANAPC4, SGIP1-AS1, POLR3C, CABP2, LSM10, FCF1, TAF7, GTPBP1, HYOU1, LAMTOR2, GNL2, GNB1L, SPNS1,
SYS1-DBNDD2, NPM1, TAFAZZIN, GTPBP2, DDX24, NUP107, HUS1, TAF3, MTR, NDUFB5, PAFAH1B1, SHC1, CTDNEP1, PPIL2, RACGAP1, SYVN1, ERCC3, RPL13, H2AC16, HJURP, RAMAC, PSMB4, CTDP1, PNN, DHX9,
TFAM, BRD7, NLE1, GATC, CENPK, BCL2L1, RPL5, RGP1, CAP1, SPC25, C3orf38, PPWD1, COQ4, GINS4, HIKESHI, SSRP1, SCAF4, PPCS, DUX4L4, ZNG1C, NDUFAB1, PSMD2, PSMD4, RPL31, ZNG1A,
THOC2, RP11-162A12.2, ACTG1, G6PD, PCNT, DDX52, TMA7, FAM106A, MAX, QARS1, RPS5, STAT3, SNW1, NUP188, SHQ1, ATP5MF-PTCD1, XRN1, CNOT9, PIK3C3, RPL37, COPA, DDOST, IST1, CHERP, MTPAP,
MRPL41, ANKRD20A4P, PKMYT1, KATNB1, MDN1, EXOSC3, POLR2E, UBE2G2, FAM27B, ATP6V0D1, POLD2, IPO13, NXF1, POLG2, NDUFAF5, TIPRL, SYMPK, RRP7A, HAPSTR1, EMC3, LENEP, PPP1R2, PIP5K1A, BUD31, NDUFAF4,
LETM1, SMARCB1, EFTUD2, TRAPPC4, FANCI, MAPKAP1, ACTR3, GPN1, DTL, VEZT, PDCL, RPS20, PRRC2A, NUBP2, SF3A1, WRAP53, MRPS22, RFT1, TAPT1, H3C13, CHEK1, HNRNPA2B1, PPP1R8, CMTR1, ZNF595,
TTC1, NDUFAF1, DNAJB11, MIGA2, SLC25A1, UBE2A, MRPL37, UTP3, VARS2, SPOUT1, RPL9, RPS11, TINF2, ECSIT, CHMP4B, DAD1, SNRPB, PHAX, MRGBP, DCTN2, SF3B1, IPO9, INTS2, COASY, RBM14-RBM4,
SUCLA2, POLR1C, MPHOSPH10, KLF16, MBD3L3, AC137932.1, SMC1A, EIF3A, NAA38, MEN1, EIF3L, LUC7L3, UQCC1, TERF1, JTB, VPS45, CGB3, IREB2, RPS13, TSC2, QKI, NUTF2, AC116407.2, MRPL49, PSMD1,
RPL12, ELP1, SINHCAF, AC003102.1, HMGA1, USP14, MRPS2, RNGTT, CFLAR, EXOC5, CCDC22, CDC50A, DHX33, RPAP3, RP11-234B24.6, DHX8, GAK, IGLC3, CDK2AP2, PFDN6, POLR1A, GET4, PKN2, RBBP5, PRMT5,
KDM2A, PDSS1, EXOSC4, ISG20L2, MRPL52, TBC1D10C, TRIM49D1, AC093157.1, GRB2, SRSF6, RPUSD4, ZNF738, AL590452.1, NPIPA1, MPDU1, ATP5MG, AHCTF1, CAND1, CTNNBL1, EMC6, AC008132.13, MYBL2, SMN1, SEC62, PDCD5,
NSMCE2, AL109927.1, MAT2A, GPD1L, BRIX1, TSR3, NUDCD2, MZT1, RABIF, TFAP4, RAE1, GEN1, AC004076.9, RBX1, CEP152, NDC1, MRPS9, PDCL3, HARS1, HSPA5, RPL15, HUWE1, MTREX, ERAL1, MEMO1,
ODR4, PIGS, RICTOR, TBX10, DRG2, EIF6, PPIE, NDOR1, TRMT112, AC011298.1, AP001024.1, PSMB2, PSMC1, CPSF6, WIPI2, DNAJC2, TRMT5, CENPU, RUMY3, FDXR, RPS16, TMED1, UIMC1, MRPS26, MRPL38,
VMA12, WDR7, HEATR3, SRBD1, VPS18, SPC24, RP11-683L23.1, ATP5F1A, CDC20, TFDP1, PSMD14, WDHD1, COMMD2, GINS3, NDUFB8, RPN1, EMC2, PSMD6, ZWILCH, CHD8, EXOC8, RBM12B, EIF5, BANF1, ARPC2,
DCTN6, POT1, RTRAF, UXS1, TSR2, COA5, HCFC1, SNRNP70, THRAP3, TRIM28, UFC1, VMA22, RP11-512M8.5, BUD23, MTX2, MRPL51, CGB2, RCC1L, GTF2F1, YME1L1, ATG16L1, NAA35, MRPL17, HAUS8, TAF8,
ZFP36L2, UBIAD1, SSB, ERCC6L, DNMT1, GABPA, TBCA, NOSIP, MRPS5, MRPL40, RGPD5, CCDC137, GANAB, RP11-598P20.5, METAP2, COG4, TXNL4B, CCT6A, FKBP1A, MARK3, MCM2, ZNF207, SETD1A, MAEA, TMED10,
POLR2B, RPL28, SNAPC2, PREB, DHX35, PPIL4, CKS1B, GNL3, LCMT1, CIAPIN1, MMS19, BORA, PMF1-BGLAP, AC144568.2, STK11, SMC3, CBFA2T2, TRIAP1, MRPL47, TEFM, SASS6, RP11-343C2.9, SNRPD3, EIF2B2, PRPF6,
SRPRB, H2AC19, MGAT1, ORC5, CDC7, PMPCB, SS18L2, NHEJ1, TRAPPC13, MAP1LC3B2, FOXM1, PCBP1, PRPF4, POP1, MYEOV, PSMB6, PELO, SCAF1, SPTSSA, MTERF3, KPNA2, GOLT1B, TUBGCP6, EARS2, RXRA,
SSR2, EIF3H, GGTLC2, FCHO2, POLR3H, ISY1-RAB43, AL354718.1, NDUFAF8, UQCRFS1, CDC123, MRPL33, RTF1, FBXO5, RTCB, URM1, AGFG1, SLC13A2, PRPF31, MRPL22, CMPK1, MBD6, FOXK1, WAPL, JUNB, MRPL46,
PTCD3, MRPS35, MRPS34, PCYT1A, ABCD4, RPS25, CR769776.1, AL049829.1, HSPA9, IPO7, KDELR2, PWP1, TNPO3, IPO11, KIAA1191, MASTL, ZBTB35, TFB2M, THOC6, C10orf88, TRAPPC5, ATP6V1E1, RBBP4, CEBPZ, SZRD1,
MRPS21, ICE2, IGKV1-6, UCHL5, RMND1, AC027307.3, RP11-603J24.9, UTP14A, UFL1, IGKV2D-28, WAC, RMDN3, FRG2B, 729574, ATP5PF, COX6C, SRP19, CIRSR, HSF1, ZBTB2, C7orf25, UFD1, SMARCA4, TBCC, WDR26,
WDR36, POLR1F, RP11-73M18.2, AC008964.1, CD151, GABPB1, HTT, RRP12, PRKD2, TMEM126B, YLPM1, ATP13A1, POTEF, RPL38, TPR, SNRNP35, ICMT, DDX59, RIOK1, SETDB1, PUF60, PITPNB, TRAPPC2L, HEATR1, MIS12,
NAA15, FOXD4L5, SON, MAP3K7, H4C2, GINS1, CYB5R4, NOC3L, DARS1, SOD2, SP1, SOCS3, CCP110, ATP5F1EP2, UQCRC2, IGKV3D-20, PAF1, SDHAF2, LENG8, ZMYND19, DDX11, ATMIN, ABT1, NDUFAF7, RP11-295P9.3,
DNA2, RPS12, RAB35, IGKV1-39, COMMD5, ADAT2, MED11, PDCD2, VDAC1, PRC1, TOMM20, TBC1D13, LLPH, NPIPB7, INHBC, DNAJA3, PNKP, MESD, POLR1H, TOMM20L, DDX1, FH, GTF2E2, NOP2, EXOC3,
SMG1, CRELD1, CDC73, TIMM50, PPP2R5C, SACM1L, SLC35A3, GRHL2, RPAIN, MRPL54, RAD50, AFG3L2, EXOSC7, ANKRD49, MCM4, KHSRP, WDR5, DOLK, RPL36, NBPF1, ZNF547, ANKRD13D, CENPC, SUMO2, COX5A,
KIF23, MAD2L1BP, POM121, GTPBP8, YARS2, NDUFS1, SF3B4, SEC61G, EPN1, DDX54, LIN52, CTAGE9, RP11-160N1.10, DDX6, H2BC4, TUBB4B, ORC6, TIMMDC1, CENPH, CEP63, MBD3L4, RRP15, VPS36, ZNF830, CNOT3,
PSMD7, SPTBN2, URB2, WWTR1, FAM32A, MRPL42, CLNS1A, EIF2S3, XRN2, NCAPG, MATR3, TPX2, TOMM22, MCMBP, ZNF784, GET3, ATR, HMGCS1, FAM3A, ACTR6, LSM12, NDUFAF6, BRAT1, DUT, ZNRD2,
MRPS18A, ISCA2, ZNF648, LCE1F, PLRG1, TSC1, JMJD6, ATP6V1H, SDAD1, RPRD1B, EGLN3, SBK2, NUP88, PSMD12, MRPL15, NOP16, COX6B2, KLF3, GRWD1, TMSB15B, NUP98, MRPS23, COG8, CENPL, GPHRB,
ATP1A1, NDUFB6, COQ2, DDX47, CENPN, LOC644634, FAM25G, RHEB, RNF8, ATG12, GTF3C4, RBM39, INTS6, IGKV2D-40, PAM16, NUP133, TBC1D3C, CTC-260F20.3, PCBP2, SRSF10, IGLC7, JKAMP, MRPS33, GINS2, ATAD1,
TMEM242, AC142381.1, PRKCSH, TAF10, KMT2B, SAP18, ZNF706, MRPS15, NOL6, UTP23, COX20, RPL36A-HNRNPH2, TVP23C-CDRT4, SERPINA6, RAMP3, PCF11, GPATCH4, PRR20A, EPRS1, NEK2, PSMA4, U2AF2, DIS3, COX16, EXOC2,
ATG3, SNRNP25, CNBP, GEMIN2, UBE2M, UBR4, KDM8, ACY3, ARID2, DCTN1, GTF3A, MTHFD1, RIOK2, SLTM, COG7, AFG2A, AC104534.3, SNRPA, HAUS5, LARP7, TUBGCP5, OR4L1, CENPA, SLC25A3, PSMC4,
ATG13, TSSK6, GOLGA6L19, AL445989.1, AC007952.6, SEC13, ARHGAP11A, IGHV4OR15-8, SIGLEC11, MRPL53, GGT2P, BRF1, MFAP1, RPL6, CCL24, SMARCA5, TTI1, FARSB, CABIN1, LINC03124, SKA1, KRTAP10-6, H2AX, MIPEP, PSMB1,
IGLV2-33, TMEM179, RP11-195B21.3, ACO2, CDK9, POLRMT, SRSF5, VRK1, TIMM22, FOXRED1, RBM22, ATG10, MRRF, DNAJC24, VPS50, REV3L, OGT, IGKV6D-21, BCCIP, ELAC2, TP53RK, HSFX1, ANGPTL8, RP11-298I3.5, ACSL3,
EIF3G, AIFM1, CLASRP, XPO7, C19orf53, GATAD2A, TMPRSS9, SF3A3, KIF4A, TRBV5-5, PSMG2, DMAC1, C11orf86, ANXA9, WDR3, IGLV7-43, POLD4, MIDN, GTF2F2, KRT3, PAPOLA, C11orf58, TRAPPC11, LIN54, MRM3,
ABCB7, CAMP, HAX1, HINFP, PIK3R4, RBM47, ACTR10, UBL5, ASPM, TNS2, BRPF1, EIF3J, GPR37L1, TFPT, MRPS24, TUBB, AGAP6, POM121C, HSPA8, TAF6, B4GALT5, NUDCD3, NRBP1, RAB14, ACTR5,
FSAF1, CA5A, UBE2D3, ARFRP1, INTS10, VMP1, SDE2, TMEM41B, PDE4DIP, COPG1, VOPP1, DGAT2, FLJ20306, AURKB, BDP1, METTL3, ZNF317, VIPAS39, OXA1L, DGCR8, CWC25, HAUS2, SMC6, ELOF1, RAD51C,
TXNRD1, SLC35A2, FARS2, SAP30BP, OTUB2, ELP4, OSTC, RPF1, RP11-345J4.3, AP000688.1, HNRNPH3, AAAS, ZNHIT1, MRPL28, SLC25A10, SLC3A2, SNAPC4, TAF1A, PDRG1, HAUS1, TMC4, DNAJA1, IGHV3-11, JAGN1, PPIAL4D,
CKS2, LIG4, MTIF2, TFIP11, MRPS18C, ESF1, VPS16, GADD45GIP1, TIMM23, CHURC1-FNTB, SMG5, UNC45A, MEAF6, UBE2Q2P16, RP11-680G10.1, AC091801.1, CENPI, CCS, CCDC177, KTI12, SPATA31A3, NDUFS2, DCTN4, DENND4C, ABHD11,
ITLN2, NSMCE1, MRM2, MNT, POU5F1B, OIP5, CS, CTSF, PMPCA, CCDC59, TMCO6, CYB5B, GATB, KIF11, CUL2, DDX23, COPZ1, RNASEH2C, MIMS1, HACD2, UTP4, RAPGEF1, VCP, SCAP, GIGYF2,
PHF20, YJU2B, MRPL55, MRPL21, CHRNG, MED1, RPS9, COX17, UBE2T, OR2T7, NBPF10, RAD51L3-RFFL, BLM, PSMD3, PCYT2, UGCG, PABPC1, C8orf44, TRIM46, DYNLRB1, DRC4, TNPO1, KAT6A, CIAO1, SMNDC1,
TIMM44, USP39, P2RX2, KRTAP9-2, CYP4A22, SCARB1, EIF4G2, COXFA4, BOLA1, RPL19, SNRPC, MED20, VN1R1, LENG1, GRSF1, POLR2G, SDHD, GALNT17, ATP5F1C, ATP5PB, MNAT1, STIP1, ECD, ALG5, INTS8,
TSEN34, OR4F16, TIMM29, YWHAE, NELFE, RPSA2, FAAP24, GTF2H3, HSPA4, RARS1, DDX18, NELFB, L2HGDH, LTV1, CTU2, FAM27E2, COX4I1, VPS54, PLD4, RNF168, AC012313.1, WI2-3308P17.2, RHOA, TUBA1A, SEC63,
MCAT, IGKV3-15, SETD5, VPS35, UBE2J2, IPMK, H2AB1, AVPR1A, DNM2, PTDSS1, NUP205, NUP160, NCAPH2, CHMP5, CCDC87, RIMBP3, NOMO2, CDC6, WTAP, TMEM41A, NUS1, ZC3H18, CTD-2369P2.12, RPL24, BAG5,
SLC75A1, KIN, ARIH1, ABHD14A, PELI1, COQ10B, DDI2, NUDCD1, MYADM, MTG1, BEAN1, ZMAT2, GNG5B, RAC3, RMP24, HASPIN, DPY30, DEFB108B, OR4Q3, INTS13, BSG, DHX15, DYNC1I2, GTF2E1, EIF2B3,
LSM4, CERS2, ANAPC5, CHMP3, HAUS7, BRMS1L, TTC5, AC136604.1, PIK3R2, ELL, ZRSR2, WBP4, PACS2, SHLD2, YJEFN3, CLEC18B, GSTT2, DNAJB1, ATG7, MAPRE1, COMMD10, MIS18A, HES6, PRDM15, CEP85,
MRPL44, NFYB, POLA1, POLR2I, RPS17, ST3GAL5, GOSR2, TELO2, ANAPC10, MRPL20, EXOSC5, SPRTN, AL132989.1, E2F4, RPL7A, VPS52, SUPT4H1, CDC16, DNAJC9, HIF1AN, CHTF18, THAP7, DDTL, USP17L20, AL138815.2,
PRCC, RBBP6, KIF14, PMVK, ASCC3, DHX29, SYNJ2BP, COQ5, MYL6B, SPDYE2B, PHF8, GEMIN8, TMPRSS4, CGB8, OR5AU1, WASHC5, ZFP36L1, CHKA, GTF2A1, TFDP2, LAMTOR3, FPGS, NPAT, NOP14, GTF2IRD1,
CD2AP, SIN3A, DCAF4, COMMD8, HAUS3, TICRR, KRT80, H4C15, GOLGA6L4, CYP27B1, DDT, TARS1, IGHV7-81, VPS11, AC140481.2, RP11-318A15.7, CEACAM4, NFRKB, RABGGTB, CFDP1, TUBGCP2, TRBV7-1, PRPF40A, EEFSEC, LRR1,
TMED6, TSLIG3B, AL355490.1, AL590708.2, GSTP1, SLC27A5, EPC2, C17orf58, IGHV1OR15-1, NBPF11, PLGLB2, BECN1, TUBGCP3, RINT1, DEFB130A, TSSK4, HTD2, NOP53, ACTL6A, FANCC, RBM8A, ZC3H13, GPATCH1, MED25, CCZ1B,
KMT5A, BORCS8, CRABP2, HNRNPC, ZFX, MRPS31, RRS1, MOAP1, PPP1R15B, DGCR6L, DNAJC19, ZFP28, HNRNPCL1, USP41P, CTD-3105H18.14, SURF6, CCNK, SART1, TMED2, PARVA, MED28, ENKD1, C4orf50, 100996488, AMY1B,
LTB4R, ECT2, CTTN, RFC2, COG1, TRIT1, SAMD4B, CD177, INTS5, SCGB1C1, SPNS3, FCGR1BP, HSBP1, SMG7, XPOT, TEX10, CCDC134, MAP6D1, DSN1, PCGF6, CTD-2006C1.10, UGT2B7, XRCC2, TRAV27, TMEM208,
SREK1, NUDT8, ANHX, A1BG, ALDH18A1, RPL27, PPFIA1, TIMELESS, RYBP, AATF, NXT1, CCDC106, GP6, MBTPS2, POP5, PRR23E, URGCP-MRPS24, PYURF, DDX3X, KIF22, URI1, DDX42, PPP6R1, SMC5, COG6,
FANCM, MAP1LC3B, KAT8, TMEM270, AC012414.1, BRCA2, YEATS4, NFS1, MED17, ZMPSTE24, GLRX3, LARS2, DIMT1, IGKV3D-11, C9orf163, CSAG1, ZNF321P, ABCF1, NR5A1, NFYC, SLC10A1, SBNO2, MED4, PSAT1, KRT76,
CHST12, RPAP2, MTSS2, HMCN2, PPP5D1P, RIC1, CSTF1, E4F1, FOXF1, UBE2N, DENND3, KDM4B, UQCR10, PUS7, NIBAN2, PYGO2, RSPH10B, MTERF4, AC068987.1, GFPT1, PFN1, SUPT5H, ZNF222, SLC33A1, TOX4,
ANAPC13, NOL7, ERGIC1, CARNS1, WDR24, H2BC12, TGIF1, TPD52, DYNLL1, ATG5, POP4, CLP1, UBA6, PIP4P2, TRMT1, GLO1, OPA1, RPL10, TAF4, H3C7, MGLL, CBY1, ZBTB11, NGLY1, ZMAT5,
SF3B5, MAGEA2B, DKFZP434O1614, AC023632.1, BX088651.1, EIF4EBP2, PIGH, PTBP1, ENTR1, SUGT1, CHTOP, TEDC2, IQCN, SLC25A25, CTD-2014B16.3, RP11-123K3.4, FUT4, PNMA1, DCAF7, MPRIP, SYNE2, CPSF2, KCNK10, OR4K2, CENPP,
GALK1, HNRNPA1, LCN2, STIL, VBP1, PTBP3, ATP5PD, WDR83OS, CACNG8, ADM5, LILRA5, SLX1B, ALG8, ELMO3, NOPCHAP1, OR4Q2, TP53TG3B, AC009065.1, RAD51B, S100A3, CH25H, NCBP2, MMACHC, MTG2, TRAV40,
MSTO1, IARS2, STYX, OR1D5, EIF2B5, MRPL19, PGLS, ZC3HC1, PINX1, LAS1L, ZNF543, GARIN5B, TCF24, CDC27, EIF5A, KRT81, SNAPC3, TAF13, ATP6V1F, C11orf24, TRPM7, EIF4ENIF1, PNO1, NECAB1, ZXDB,
AKR1B15, DUXA, CARS1, TNFRSF1A, PEA15, SAFB2, PDAP1, HIGD1A, C2CD3, GMNN, COMMD4, PBRM1, CABP4, FUNDC2, MYO19, TSSK3, B3GNT5, OTOP2, ZSCAN5B, AC074389.6, RP11-51F16.8, BID, U2AF1, VDAC2, MTHFD2,
ACIN1, CHCHD2, C2orf42, ZCWPW1, XAB2, KIF18A, RBM4B, CANT1, VPS37A, PABPC1L2B, AC016885.1, ERCC4, RANGAP1, SDHC, SPINT1, TOP3B, MRPL3, IFT43, OR10S1, EIF4E1B, OR11H12, RP11-108K14.8, ATF1, ATP6V1C1, CALM3,
IGF1R, NDUFS3, RPS10, WEE1, XPNPEP1, H3C3, SLC7A6OS, OSBPL9, CEP170B, LMX1A, PPP1R17, SEC23IP, IGKV1D-16, ZNF446, ZNF410, PTCD2, THOC7, CALR3, SHLD1, BEST4, CLEC4G, PPIA, TP53, SERF1A, WDR46,
NUP50, RNF181, AMIGO1, FIP1L1, TTC14, ATXN7L3B, SFN, HTR2B, JUN, OGDH, AP3D1, ALG3, RPRD2, CLSPN, KRTAP9-4, NHLRC4, TMX2-CTNND1, CTD-2207O23.3, CPT1A, FNTA, NASP, UBE2G1, CLDN6, BCL7B, NAMPT,
LEMD3, BRI3, DOLPP1, TAF1D, GEMIN6, USP32, RTN4IP1, DHX36, ZNF384, ACSF3, MSL1, DEMA1, IGHV3OR16-13, ELOB, RP11-51L5.7, CAPN1, CHD1, HNRNPU, NCBP1, SIAH1, MED14, SLU7, HCFC1R1, SMAGP, SLC25A33,
DOT1L, FAM186A, NUTM2G, ATP6AP1, CPOX, IMPDH2, SET, GBF1, DDX20, MAGOHB, DNAJC17, MFSD11, MBOAT2, DIPK1B, CDC50B, AC012215.1, AC110615.1, SHLD3, CNOT2, CDC42BPB, MICAL2, SKIC3, NAA20, EGLN1, TMEM248,
NEUROD4, UBE2Z, RAB6C, SARNP, TGS1, OR5AN1, AC145676.2, SUSD6, BNIP1, EIF3F, RBM12, PNISR, VPS53, NPLOC4, LRRTM4, DAND5, PRAMEF5, AC005477.1, LINC01711, INCENP, RABGGTA, UAP1, STX5, UGP2, SPAG5,
GEMIN4, COQ6, SMURF1, KIAA1143, PROK1, DHRSX, RP11-89N17.1, SEM1, AC003002.4, EPHA3, NME2, PTPN1, TM9SF2, EMG1, AP3M1, MTBP, SYT15, OR7G3, GGTLC3, PNMA6B, CTD-2278I10.6, AP3S1, CLDN4, DAXX, NDUFB3,
EIF3D, U2SURP, YJU2, INTS15, ZNF486, RCSD1, SPATA31G1, KRTAP4-8, RP11-481A20.11, RP1-241P17.4, FOXN3, FRG1, GGT5, PDE1C, SPRR2G, IGKV1D-12, CORO1B, PCTP, RMND5A, ZNRF1, RP11-458D21.5, STN1, XPA, PGS1, ALYREF,
ZNF273, MSL3, PISD, KRTAP5-8, ZFC3H1, OR2A12, LCE1B, MRPL58, LRP5, OSM, SMARCC2, SSX2, COX7A2L, DDX21, SLC39A14, VIRMA, AAMDC, SSU72, C14orf119, MEPCE, SLC25A23, GARIN4, NPIPB15, USP17L13, CEBPZOS,
RP11-762I7.5, POLR3D, ISG20, KARS1, H4C12, PSMG1, ARHGEF7, ANKRD11, MRPS7, RIF1, RSAD1, DBNDD1, PCGF1, ALG10, USP17L23, AC017104.2, HERC2, VAPA, LRPPRC, NSA2, TACC3, SCAF8, ZC3H7A, GLRX5, COA4,
EMC7, VCF2, SPDYE3, SPATA31A7, AC083862.1, NAMPTP1, APOC1, CDC34, SRSF4, BAHD1, ISCU, TRBV7-7, TRAV24, SSH3, TOP6BL, ZNF419, GGNBP2, AHNAK2, TRMT61A, TTL, RP13-672B3.2, PTPRCAP, SLC4A2, SRF, FAF2,
ANGEL1, DCAF12, MTHFD1L, MED31, CSAD, PTRH2, TMEM39B, UBE2W, SLC50A1, NRARP, AC187652.1, PRMT9, WASHC4, DDB1, GNG10, GTF2H2, NAE1, ASH2L, FGF19, HCST, MAST3, ATXN10, UQCRQ, RBMX, GID8,
PPP2R3C, LSG1, TMEM63C, C12orf43, TMEM107, MRGPRD, PRICKLE1, HNRNPA1L2, CCDC85C, ANKRD33, SERINC4, CTD-3074O7.11, AC004381.6, ATP12A, SERPIND1, CHMP1A, TK1, STRAP, RNF139, ANAPC15, RALGAPB, TMEM134, CT45A6, ARVCF, LIG3,
POU6F1, UPF1, SSNA1, PRP4K, ING3, PCDHB8, MRGPRF, RSBN1L, GOLGA8G, FRG2, ZNF730, NDUFV1-DT, IMPDH1, LAGE3, H2BC21, PITPNM1, SF3B2, CNOT1, NOL11, COPS7A, GLTP, CEP192, MIX23, ARHGEF33, NPIPA5,
CYB5R3, PEX1, SKIC2, SLC6A8, MAD1L1, VPS39, PILRA, MARCHF2, TRMT6, MRPL50, VCPIP1, MRGPRX3, SRFBP1, DUSP28, TBC1D26, SSC4D, ATM, HMGCR, DPF2, DAP3, LILRA1, SIRT4, VAC14, RNF20, RHBG,
HELQ, FAM24A, SLC29A4, FAM153A, CENPW, BCL2L2-PABPN1, TBCB, CRAT, HK2, IL6, PAX9, PCK2, POU2F1, RNF5, SPRR2B, TFG, GSE1, ORC3, HERC4, GNPNAT1, MRPL34, SFR1, CNEP1R1, AC117395.1, KIR2DL3,
PRKD1, PTK2, CRIPTO, TTF1, KIAA0586, PDCD7, AGR2, IGLV2-14, ZNF593, ZNF335, TLCD3A, LCE3D, MPLKIP, ASPG, AC008394.1, RP11-644F5.10, FGF3, OAT, PLAUR, SFSWAP, HSP90B1, TNFSF13, SNAP23, TRIP13, VPS26A,
DIABLO, ATG16L2, CHURC1, TLCD1, OR4C46, C3orf22, VXN, OR6C6, CENATAC, C8orf44-SGK3, AP000349.1, CD44, CENPB, EFNA1, UTS2R, LIMS1, LGMN, RAB6A, HAUS6, MRPL16, DDX27, ORAI2, SP140L, ZFYVE27, TSPAN33,
ZSCAN22, RP11-468E2.2, GCN1, RP11-497E19.2, EIF2S1, GPX4, SSR1, TGFB3, SUCLG1, CCDC144A, STRN3, EDDM3B, ANKRD20A1, CHCHD6, GTPBP3, PABIR1, REM2, ZNF506, AC061992.1, AOC2, DLST, GFER, JAK1, TCP11, MCM3AP,
SRSF11, MED21, KAT7, SENP3, IGHV3-7, TRBC2, CCDC86, RIN3, MAGED4B, CCDC149, PTAR1, GOLGA8K, TERB2, MTMR3, DBF4, DSTN, CNOT10, IGHV3OR16-10, HAPLN2, MAL2, NR2C2AP, RNASEK-C17orf49, RP11-62N21.1, CYC1, GPX2,
PSMC3, RAB13, RRP9, NOLC1, TCIRG1, TUBA1B, PTPN23, GMEB2, IGHV3-48, IGLV1-51, NUFIP2, RBM26, RPF2, ZCCHC9, UQCC2, TMEM150A, EIF5AL1, ARHGAP30, FMC1-LUC7L2, RP11-204N11.1, EFL1, AADAC, FOLR3, TP53BP1, SLC7A6,
CHAF1A, SBNO1, PDSS2, ATAD3B, PCED1B, SLC25A51, MICOS13, THEM5, LCE2D, FAM86B2, NFE2, NONO, RECQL4, IGKV2D-29, PAQR6, NSRP1, TRIM47, SAMD10, PHF13, DEFB103A, CTRB2, CTD-2192J16.22, MAP2K7, AURKA, RAB7A,
GATD3, TBKBP1, RPL13A, SIRPG, CFC1, PVRIG, SPDYC, WIPF3, NBPF15, FAAP20, RPL29, H2BC7, USP15, SPA17, ZNF462, NIFK, BTBD6, SYNE4, PPP1R37, KRTAP20-3, RP11-618P17.4, RP11-795F19.5, ATG101, TSPO, CRYBA1,
KRAS, PNP, ZNF202, CD84, NELFCD, CNOT11, MRPL9, NKAP, CDT1, RNF166, DNAJC21, GPR155, H3-7, SMIM24, AL627309.1, ACTN1, ACTN3, CD7, PLD1, CCL17, USP10, DHRS2, FERMT2, OLA1, VSIG10,
XPO4, XAGE5, EEF1E1-BLOC1S5, RP11-794P6.2, AP000708.1, GYPE, HSP90AA1, MMP10, PDE7A, EIF4H, H3C8, BPNT1, DICER1, GPKOW, ZNF544, TRBV4-2, FNDC3B, MEX3A, INTS14, ADD2, CETP, SAFB, MAFK, CUL3, IGLV3-16,
RHOD, INPP5K, RBM25, TRIR, SLC35G3, VPS37D, CTD-2561J22.3, CDC25B, CDK2, MAPK6, RPA2, ZNF138, ZNF226, MED7, TRAV3, POLE3, ADCK1, TMBIM1, TRIM41, MARVELD3, ACTR8, SH2D1B, TMEM229B, LSP1, NDUFB1,
PCDH7, SLC22A1, SPHK1, CEP43, UTP25, IGKV1-33, CDK12, ZNHIT6, ZC3HAV1, FLAD1, ACSS1, SNAI3, BPIFB3, CTAGE8, AC006455.1, PRELID3B, IFT22, TGFBR2, MED13, CDC42EP3, UBE2F, PSMA8, MED13L, ZMAT1, CIC,
DEGS1, ARNT, KLF6, STING1, PHLDA1, ARRDC3, BRD9, TFAP2A, EPHA2, NF2, BTAF1, MED23, ERRFI1, PTEN, MED24

Cells: NCI-H1975 (Non-Small Cell Lung Cancer Cell Line)
Setup: Timecourse, 21 Days
Phenotype: cell proliferation
